# STK16 knockdown 96h A375

Organism: Homo sapiens
Source: Enrichr library L1000 Kinase and GPCR Perturbations
Set type: genes differentially expressed after knockdown, knockout, mutation or overexpression of the named gene
Resource: https://clue.io/

Up-regulated or higher (300):
AAK1 AAMP ABCB11 ACSM1 ACTL6A ADAM20 ADCYAP1R1 AFDN AHDC1 AKAP13 ANKRD17 ANKRD34C AQP4 ARHGAP24 ARRB1 ASMT ATF7 ATP2A2 ATP4B ATP5F1D ATPAF2 ATXN3L B3GALT5 BAIAP2L2 BCAN
BLTP3B BOP1 BORCS8 BRINP2 BRIX1 BRS3 BTC C1orf35 C2CD2L C8ORF60 C9ORF38 CAB39L CACNB1 CANT1 CD209 CDK5 CEBPG CEP152 CEP290 CFAP44 CHAT CHD5 CHRNA10 CITED1 CLEC4A
CNTN5 COL19A1 COQ7 COX6A2 CRYBA1 CSNK1A1 CSPG5 CTAGE1 CYRIB DCC DDX43 DDX49 DLGAP1 DLX6 DNAAF5 DNAI2 DNPH1 DOK2 DPH5 DPY19L1P1 DUSP26 ECPAS EDIL3 EFCAB6 EFNB1
EID1 EIF3J ELAC2 ELOVL4 ELOVL5 EPS15L1 EWSR1 FAM110B FAM13C FAM182B FAM193A FAM224A FAM76A FBXL18 FBXO24 FBXW4P1 FGF22 FKBP4 FMO5 FN3K FOXJ1 FRAT1 FTSJ3 GABBR2 GADD45GIP1
GAGE1 GART GATB GLA GLUD2 GMCL1 GNMT GOLGB1 GPATCH4 GPR4 GPX5 GRIA4 GRM7 GSTO1 GTF2F2 GYPE H1-3 H2BC10 H3-4 HAUS7 HES1 HRC IFNA16 IFT27 IL12B
ITGAL ITGB1BP2 JHY KATNIP KCNG1 KCNK13 KIAA1654 KISS1 KLHL1 KRT12 KRT35 LAMA1 LDB3 LINC00474 LINC01963 LOC100127886 LOC100131510 LOC100134713 LOC100287483 LOC100294145 LOC100505960 LOC92249 LRRC37BP1 LRRN3 LY6G5C
MAGEA8 MAIP1 MAPKAPK5-AS1 MASP2 MBOAT7 MCF2L-AS1 MDM2 MED31 MLH3 MLNR MMP12 MMP24 MPL MRM1 MRPS18C MSH2 MTSS2 MYC MYO15B MYOM1 NCSTN NEUROG3 NHERF2 NOL10 NOP14-AS1
NOX3 NPHP1 NPHS1 NR2C2 NRDE2 NUDT2 ONECUT1 OR1A1 OR7C1 OTUD7B PAPOLB PCDHA10 PCGF1 PCID2 PDE12 PDGFB PGS1 PHAF1 PHF14 PILRA PLA2G2E PLAAT2 PLEKHA5 PLEKHO1 POLL
POU4F1 PPARA PPIB PPP1R17 PPP2R1A PPP4R4 PRDM10 PREX2 PRICKLE3 PRO2012 PTCH1 PTPN11 PWAR5 PYCR3 RAB33A RABEP1 RAD51B RAPSN RASAL2 RBM10 RBMS2 REPS1 RGS12 RGS5 RHBG
RIN3 RLN1 ROS1 RPL35A RSPH14 RWDD2A SARS2 SCAF4 SCN3B SEC24B SEC24D SEMA4G SENP6 SERTAD3 SETD4 SGCA SIAH1 SLC15A1 SLC17A1 SLC25A30 SLC29A2 SLC5A7 SLC7A4 SLIT1 SORCS3
SOX1 SPAG8 SPPL2B SSTR3 SYT5 TAF6L TAOK3 TBCCD1 TBL1Y TCF20 TCF25 TEX41 TMEM131 TMOD2 TNFRSF25 TNNI3K TNNT3 TP53TG1 TPT1P8 TRABD TRIM17 TRMT2A TRMT9B TSEN2 TSPAN1
TTI2 TTPA UBE2D2 UBXN2B URB1 UST VAC14 VDAC3 WDR45B XPNPEP3 YIPF1 YY2 ZBTB18 ZC3H14 ZFAND3 ZKSCAN1 ZMAT5 ZMYM6 ZNF133 ZNF202 ZNF207 ZNF280B ZNF3 ZNF408 ZNF460

Down-regulated or lower (300):
A4GNT, ABCA4, ABCC6, ABHD6, ACACB, ACR, ADARB2, ADGRD2, ADH7, ADIPOR2, ADPRH, AKAP4, ALG8, ALS2CL, AMBP, AMMECR1, AP5M1, APBB1, ARAP1, ARMC8, ARPIN, ASAP3, ATOSB, ATP8A2, B3GNT4,
BCL9, BCORL1, BEAN1, BEGAIN, BRD7P3, BTN1A1, BTN2A2, C13ORF41, C2orf72, CACFD1, CACNG4, CALD1, CATSPERZ, CCNL2, CCNO, CCR5, CD36, CDC25A, CDC27, CDC42EP2, CERS2, CGRRF1, CKLF, CLDN14, CLDN6,
CLIP3, CLSTN1, CNIH4, CNOT1, CNPY4, CNTNAP1, CTAG2, CTF1, CTRL, CTSE, CTSF, CYP11B2, CYP3A7, CYTH1, DAAM2, DDC, DEPDC5, DIAPH1, DLX4, DNAJC16, DNM2, DONSON, DPF2, DPT, EBAG9,
ELOVL1, EMILIN1, EPB41L1, EPB41L4B, ERICH1, EXD3, FABP4, FBP1, FBXO9, FCGRT, FHOD1, FNDC8, FURIN, FUT3, FUT8, GABARAPL3, GBX1, GCGR, GDF10, GFM1, GIPR, GJB3, GLE1, GLG1, GNL3LP1,
GPD1, GPI, GPR37, GPSM2, GRIK3, GRIP2, GRPR, GSK3A, H1-10, HDAC4, HFE, HIPK3, HLA-DOA, HOXD13, HROB, HSD17B4, HTR1D, HTR6, IARS2, ID2, IFT140, IGF1R, INCENP, IP6K1, IRS1,
IRX4, JARID2, KATNA1, KCNK7, KCTD2, KDM4A, KDM4C, KDM4D, KIF5C, KLF5, KRT33A, KRT37, KRTAP5-9, LARGE1, LDLR, LGALSL, LILRB3, LMO1, LOC100507630, LOC399491, LOC441601, LTB4R, LYPLA2P1, MAP1A, MAP3K6,
MAPRE3, MARCHF7, MAX, MEGF9, MFAP3, MKS1, MLH1, MLYCD, MRC2, MRPL35, MS4A5, MTARC2, MUL1, MVK, MYO9A, N4BP2L1, N4BP2L2-IT2, NAA11, NAA80, NDE1, NDN, NDRG3, NDUFA10, NDUFB6, NDUFS1,
NECTIN1, NFKB2, NOD1, NPC1L1, NPPA, NPY5R, NTHL1, OR1D2, ORC2, OSBPL10, OSMR, OTULINL, PAK1, PATJ, PCYT1B, PDE6G, PFKFB4, PGK2, PHEX, PHF20L1, PHLDB1, PHTF2, PIERCE1, PIGZ, PIK3C3,
PIN4, PLA2G3, PLA2G4A, PLA2G6, PLAAT3, PLEKHB1, PLEKHG6, PLIN2, PNMA2, POT1, POU3F1, PPDPF, PPM1B, PPP1R7, PRDM2, PRKACG, PROZ, PRPS1L1, PRR3, PRRC1, PRSS21, PSMB1, PXDN, RABEP2, RABEPK,
RALGAPB, RASAL1, RECQL4, RENBP, RFX7, RGCC, RGP1, RMND5B, RNGTT, RNLS, RPL13P5, RPS15A, RRM2, SAA3P, SASH1, SDC1, SDK2, SEC14L5, SEMA6C, SERPINB8, SFT2D2, SGCB, SHB, SIGLEC8, SKP2,
SLC19A3, SLC35A3, SLC35E2B, SLC35G2, SLC38A12, SLC39A8, SLC5A2, SLC5A5, SLCO1A2, SMG6, SMPD1, SMPDL3B, SNED1, SNTB2, SPHK2, SPTBN4, ST8SIA4, SYCP2, SYNGR1, TATDN2, TBC1D1, TBC1D19, TCL6, TES, TMPO,
TMPRSS11D, TOPORS, TP53BP2, TRIM68, TRMT13, UBQLN3, UCP3, UFL1, UGT8, UMPS, USP5, WAPL, WDR44, WWOX, XPO7, YBX2, ZBTB1, ZFTA, ZKSCAN3, ZMYND8, ZNF384, ZNF654, ZNF764, ZPBP, ZSWIM8
